Set: Edoxaban (tosylate monohydrate)_hTERT-HPNE
Species: Homo sapiens
Database: Harmonizome dataset Tahoe Therapeutics Tahoe 100M Perturbation Atlas
Description: Edoxaban (tosylate monohydrate) perturbation in hTERT-HPNE cell line (Tahoe Therapeutics)
Set type: drug perturbation
Association: gene-drug perturbation associations by differential expression of gene following drug perturbation
Measurement: gene expression by RNA-seq

Increased expression (100):
- MYH9 (myosin heavy chain 9)
- COL6A3 (collagen type VI alpha 3 chain)
- STC1 (stanniocalcin 1)
- HSP90B1 (heat shock protein 90 beta family member 1)
- AKAP12 (A-kinase anchoring protein 12)
- PLOD2 (procollagen-lysine,2-oxoglutarate 5-dioxygenase 2)
- FAM13A (family with sequence similarity 13 member A)
- DST (dystonin)
- HMGA2 (high mobility group AT-hook 2)
- COL6A2 (collagen type VI alpha 2 chain)
- INHBA (inhibin subunit beta A)
- ATP13A3 (ATPase 13A3)
- GBE1 (1,4-alpha-glucan branching enzyme 1)
- FMNL2 (formin like 2)
- TRIO (trio Rho guanine nucleotide exchange factor)
- JARID2 (jumonji and AT-rich interaction domain containing 2)
- ELL2 (elongation factor for RNA polymerase II 2)
- KCNMA1 (potassium calcium-activated channel subfamily M alpha 1)
- HSPA5 (heat shock protein family A (Hsp70) member 5)
- HIPK2 (homeodomain interacting protein kinase 2)
- SPAG9 (sperm associated antigen 9)
- ASPH (aspartate beta-hydroxylase)
- BNIP3L (BCL2 interacting protein 3 like)
- ADM (adrenomedullin)
- CXCL8 (C-X-C motif chemokine ligand 8)
- ENO1 (enolase 1)
- GREM1 (gremlin 1, DAN family BMP antagonist)
- P4HA1 (prolyl 4-hydroxylase subunit alpha 1)
- CALR (calreticulin)
- HSP90AB1 (heat shock protein 90 alpha family class B member 1)
- ERO1A (endoplasmic reticulum oxidoreductase 1 alpha)
- ASAP1 (ArfGAP with SH3 domain, ankyrin repeat and PH domain 1)
- EIF1 (eukaryotic translation initiation factor 1)
- ITGB1 (integrin subunit beta 1)
- GOLGA4 (golgin A4)
- ITGA2 (integrin subunit alpha 2)
- AHNAK (AHNAK nucleoprotein)
- MMP12 (matrix metallopeptidase 12)
- MACF1 (microtubule actin crosslinking factor 1)
- TMSB4X (thymosin beta 4 X-linked)
- MDM2 (MDM2 proto-oncogene)
- CANX (calnexin)
- FN1 (fibronectin 1)
- PRELID2 (PRELI domain containing 2)
- COPA (coat protein complex I subunit alpha)
- PABPC1 (poly(A) binding protein cytoplasmic 1)
- ZBTB38 (zinc finger and BTB domain containing 38)
- TTC3 (tetratricopeptide repeat domain 3)
- ROBO2 (roundabout guidance receptor 2)
- FNDC3B (fibronectin type III domain containing 3B)
- HNRNPA2B1 (heterogeneous nuclear ribonucleoprotein A2/B1)
- ABCA1 (ATP binding cassette subfamily A member 1)
- VIM (vimentin)
- APP (amyloid beta precursor protein)
- UBR5 (ubiquitin protein ligase E3 component n-recognin 5)
- SOD2 (superoxide dismutase 2)
- SPTBN1 (spectrin beta, non-erythrocytic 1)
- NAV2 (neuron navigator 2)
- KDM3A (lysine demethylase 3A)
- PAPPA (pappalysin 1)
- HELZ (helicase with zinc finger)
- MXI1 (MAX interactor 1, dimerization protein)
- SGIP1 (SH3GL interacting endocytic adaptor 1)
- NUP58 (nucleoporin 58)
- WSB1 (WD repeat and SOCS box containing 1)
- LOX (lysyl oxidase)
- ATP2B1 (ATPase plasma membrane Ca2+ transporting 1)
- PKM (pyruvate kinase M1/2)
- B2M (beta-2-microglobulin)
- PDE4D (phosphodiesterase 4D)
- COL8A1 (collagen type VIII alpha 1 chain)
- PGK1 (phosphoglycerate kinase 1)
- NPM1 (nucleophosmin 1)
- OGA (O-GlcNAcase)
- HNRNPU (heterogeneous nuclear ribonucleoprotein U)
- PPP1R15A (protein phosphatase 1 regulatory subunit 15A)
- HERC4 (HECT and RLD domain containing E3 ubiquitin protein ligase 4)
- ASCC3 (activating signal cointegrator 1 complex subunit 3)
- UACA (uveal autoantigen with coiled-coil domains and ankyrin repeats)
- ERRFI1 (ERBB receptor feedback inhibitor 1)
- SRRM2 (serine/arginine repetitive matrix 2)
- NGLY1 (N-glycanase 1)
- LAMC1 (laminin subunit gamma 1)
- COL4A1 (collagen type IV alpha 1 chain)
- NAP1L1 (nucleosome assembly protein 1 like 1)
- NAA16 (N-alpha-acetyltransferase 16, NatA auxiliary subunit)
- PTMA (prothymosin alpha)
- HNRNPA1 (heterogeneous nuclear ribonucleoprotein A1)
- WNT5A (Wnt family member 5A)
- FNDC3A (fibronectin type III domain containing 3A)
- NFE2L1 (NFE2 like bZIP transcription factor 1)
- ETS1 (ETS proto-oncogene 1, transcription factor)
- NAMPT (nicotinamide phosphoribosyltransferase)
- MMAB (metabolism of cobalamin associated B)
- AMPD3 (adenosine monophosphate deaminase 3)
- ALCAM (activated leukocyte cell adhesion molecule)
- FBN1 (fibrillin 1)
- SLC38A2 (solute carrier family 38 member 2)
- MMP1 (matrix metallopeptidase 1)
- HMGB2 (high mobility group box 2)

Decreased expression (100):
GAPDH, COL6A1, CD44, P4HB, FTH1, POTEF, FTL, COL1A1, SERPINE1, NDRG1, ATP1B3, NALF1, TIMP2, COL1A2, EGR1, ATP5F1B, TIMP1, IGF2, SPARC, HMGA1, PLPP3, NOTCH3, LOC112694756, PDGFRB, ACTG1,
CLMP, SPRED1, KIAA1549L, CCND1, TAPBP, SPRED2, PHLDA1, CYB5R3, EEF2, EGFR, TMEM165, BSG, MEF2D, HSPB6, SH3BGRL3, SEPTIN11, TSHZ3, HAS2, FLNA, NR3C1, ITGA3, MYADM, PFN1, SLIT2, RNASEH2A,
RAB7A, SFRP1, SMURF2, ATN1, GRN, DDX1, FOSB, ANAPC5, SOD3, COL5A3, IGFBP4, TAGLN2, TXNRD1, PITPNC1, POMP, PRRC2A, RIPK1, MAGED1, ARHGDIA, ATP6AP2, ZFP36, GDAP2, KMT2D, CTSD, PLAU,
EFEMP2, NUP153, DCBLD2, CDPF1, RHOA, SOCS5, SDHA, RPS5, BLZF1, ITFG1, EIF3L, CPA6, SURF4, ARFGAP3, SLC4A7, RPS24, ARCN1, COLGALT1, MAP1B, CHSY1, AGRN, BSDC1, TUBA1B, TDG, DDOST
